# Nintedanib

Organism: Homo sapiens
Source: Enrichr library LINCS L1000 Chem Pert Consensus Sigs
Set type: genes differentially expressed after treatment with a drug or compound
Resource: https://maayanlab.cloud/sigcom-lincs/#/Download

Up-regulated or higher (245):
ARNT2, CYFIP2, RSAD2, F12, EPHX2, STXBP1, GOLM1, UBE2L6, ACOT7, BLVRA, GNAQ, CBR3, IFIH1, AKAP7, GNAI1, SQLE, AKT3, CYP51A1, CXCL11, CAV2, MME, PLXNC1, PRKACB, GUCY1A1, IGSF3,
TNNT1, ROBO1, SLC25A4, RAB38, CLGN, ACAT2, ACSL1, BTG3, STN1, RPS4Y1, FADS2, SCGB1D2, TLR3, LDLR, OPTN, ADH1B, HPF1, MGST3, FDPS, MAP3K5, ABCC4, PHYH, RUFY3, CDCP1, COLEC12,
CITED2, CRYBG1, CENPU, LY6E, DHCR24, OAS1, RIMS3, DTX4, CAV1, FDFT1, CAMK2N1, ARMCX1, IL15RA, DDX60, KIAA0930, SYT1, CDC42EP3, STUB1, TMSB15A, S100A8, IDO1, PDZD2, SC5D, CCL5, PPL,
NXN, HERC6, VAT1, RAB11FIP2, REEP1, PPP3CA, PCP4, MX1, TM7SF2, HSD17B2, TYRP1, IFIT3, IMPA2, SP110, RAB29, FSD1, NVL, TM4SF4, KIFAP3, BASP1, SLC4A4, DPYSL2, HMGCS1, LSS, PAFAH1B3,
PRUNE2, GCH1, TMX4, ARHGEF3, WASF1, ELOVL6, ABHD6, PDZK1IP1, FSTL1, GNG12, CNIH4, GRIA2, CHGB, HSD17B6, FBLN1, CARHSP1, SCD, LIMA1, GALNT12, DHCR7, TWIST1, CXCL10, PCLO, TUBB6, IGFBP6,
HMGCR, RTN1, IFIT1, KDM5D, TDO2, TMEM158, TM7SF3, CHN1, MEIS1, SPARC, HPGD, GBP1, HERC5, DPYD, DENND1B, LIPA, ZFPM2, STON1, SCPEP1, IFI6, S100A9, BEX3, SOX11, AIDA, CDC25B,
SLPI, NSG1, BEX1, PLGRKT, ECHDC3, ERAP2, ADGRG2, DTL, IFT27, STEAP1, ALDH3A2, ACACA, EIF1AY, IFI35, SUPV3L1, DEGS1, LIMCH1, DAPK1, PSMB8, NUDT11, PLK2, CDC7, IFI44L, CYB5A, SRD5A1,
ARG2, KLF11, IDH1, MSMO1, ARHGAP29, PRKAR2B, L1CAM, PBLD, TNFRSF21, LMO3, CCNG2, LGALS2, PLPP1, CDA, SLC1A1, ANXA1, POLE2, TMEM131L, BSCL2, INSIG1, ANXA4, IRS2, EHD3, PTPN3, GREM1,
PDGFC, TRIM14, PRKCA, PFKP, RMI1, DCLK1, FADS1, PSMB9, ACVR1B, GAS1, PCSK1N, NMU, BEX4, IFIT5, RARRES2, PLN, PAK1, NMI, NELL2, HCFC1R1, FKBP4, NEFH, WDR13, ALOX15B, TUBA1A,
HLA-F, DUSP5, OPN3, AOX1, TRAPPC3, RNF144A, SMPDL3A, SALL2, DNAJA3, OAS3, IFI44, SLURP1, ALDOC, IDI1, GSPT2, CR2, ISG15, RETREG1, SREBF2, PLAAT4

Down-regulated or lower (246):
DSP, UFM1, NR3C1, PER2, SLC7A11, CXCL8, LIF, ANO1, EPHA3, ESR1, BMP6, NAT1, MNAT1, SERPINE1, SSB, LGR5, MYO5C, COL11A1, INHBA, FOSL1, PIPOX, CCT6A, PSME4, ATP13A3, GLA,
SUSD6, UPK1B, LUC7L3, LRP5, SLC12A2, CRLF1, RRBP1, ELN, FNDC3B, CREB3L2, DKK1, TGFBI, LAPTM5, NAT10, FRS2, ZBTB1, RUBCNL, ENC1, ITGA6, TM9SF3, PLAUR, PGGHG, ITGAV, IGFBP2, TBX2,
VTCN1, ING3, S100P, EIF1AX, STX1A, LSM5, EREG, CYTH1, TRPS1, EGR3, PPP1R15A, ZNF587, CXCL3, GASK1B, SPARCL1, SELE, SEC16A, PHLDA1, UBE2H, USP7, EIF2AK3, SLC17A9, NSMF, LEF1, TFF1,
SCRG1, BZW1, LTBP2, AUTS2, CYBA, HBEGF, PPFIA1, SERPIND1, TKTL1, IRX5, RUNX1, COMP, PRRC2B, FPGS, MEF2C, RBM39, MSX1, SDC2, PTGES, ELOVL2, COL9A3, ELOA, SF3B1, HAS1, LTBP3,
KDM3A, SEC31A, CAPN6, ELL2, YME1L1, ATP6V1G1, HCLS1, MT1M, AGR2, MEF2A, YTHDC1, HSPH1, TNC, BRD2, SRSF10, NES, NFATC3, GNA13, PMEPA1, PLOD2, IER3, COL5A1, HES1, TRAM1, SRSF1,
FUS, SNRNP200, STATH, CHD7, ABCA1, DACT1, FOXC1, MXRA5, CXCL2, CXCL5, EEF1D, CDH2, PCDH17, HOMER1, TFPI2, ID3, FOXG1, MMP12, ERGIC3, FOSB, AGO2, ODC1, CD34, USP36, BMP2,
NMB, SPP1, JAG1, KLF10, TGFBR2, ID4, MMP3, POSTN, TNFAIP3, MAGEA12, STAT3, TGIF2, KCTD5, DHRS2, SRPX2, NEDD9, PGC, CCNL1, EGR1, LYZ, DDX42, SLC39A6, MGP, EPCAM, RNF167,
NOTCH1, BGN, HSPD1, COL2A1, JMJD6, EFNB2, RAB5C, CDKN1A, GMDS, ASPN, SFPQ, ADAM12, HSPA5, SFRP4, ABCC5, ZBTB38, FXR1, TM4SF1, FBXO11, DOK5, IL33R, CLU, CDH11, JUNB, ABAT,
SRPRA, APOA2, PTHLH, SELENOP, DLK1, RNASET2, OLFML2B, NPIPA1, SMAD7, DVL3, PNO1, GOLGA8A, CCN2, WIF1, HAT1, MAMLD1, ALDH1A1, CCL20, SERPINA3, REEP5, SATB2, PLBD1, LCN2, DRC9, THBS1,
CREB1, STC2, KRT18, U2SURP, SLC5A6, S100A11, RBP4, NIP7, SLC35D1, CXCL1, ZNF586, TPM4, GPER1, NPRL2, TMEM87A, FKBP10, DKC1, KRT19, PROM1, SKI, AKR1C2
